# Perturb_8908_KD_CCDC144NLAS1_SRP135858

Organism: Homo sapiens
Source: Harmonizome dataset PerturbAtlas Signatures of Differentially Expressed Genes for Gene Perturbations
Set type: gene perturbation
Association: gene-gene perturbation associations by differential expression of gene A following perturbation of gene B
Measurement: gene expression by RNA-seq

KD perturbation targeting CCDC144NLAS1 in human embryonic stem cells H14 cell line (Study accession: SRP135858) (PerturbAtlas)

Increased expression (100):
- DUSP5 (dual specificity phosphatase 5)
- B3GNT7 (UDP-GlcNAc:betaGal beta-1,3-N-acetylglucosaminyltransferase 7)
- MYSM1 (Myb like, SWIRM and MPN domains 1)
- ETV5 (ETS variant transcription factor 5)
- GRM4 (glutamate metabotropic receptor 4)
- THY1 (Thy-1 cell surface antigen)
- UAP1L1 (UDP-N-acetylglucosamine pyrophosphorylase 1 like 1)
- HAS2 (hyaluronan synthase 2)
- MT1G (metallothionein 1G)
- MT1H (metallothionein 1H)
- AK4 (adenylate kinase 4)
- HMOX1 (heme oxygenase 1)
- ARRDC3 (arrestin domain containing 3)
- KAT7 (lysine acetyltransferase 7)
- KDR (kinase insert domain receptor)
- GDF15 (growth differentiation factor 15)
- ERRFI1 (ERBB receptor feedback inhibitor 1)
- FOSL1 (FOS like 1, AP-1 transcription factor subunit)
- ZNF90 (zinc finger protein 90)
- SOX4 (SRY-box transcription factor 4)
- SEMA6A (semaphorin 6A)
- EPS8L2 (EPS8 signaling adaptor L2)
- SPRY4 (sprouty RTK signaling antagonist 4)
- CPT1A (carnitine palmitoyltransferase 1A)
- TMEM63A (transmembrane protein 63A)
- EDNRB (endothelin receptor type B)
- RND3 (Rho family GTPase 3)
- MCL1 (MCL1 apoptosis regulator, BCL2 family member)
- CTCFL (CCCTC-binding factor like)
- NANOG (Nanog homeobox)
- CLIC1 (CLIC family member 1)
- SKIL (SKI like proto-oncogene)
- COL1A2 (collagen type I alpha 2 chain)
- SHISA2 (shisa family member 2)
- B3GALT5 (beta-1,3-galactosyltransferase 5)
- GDF3 (growth differentiation factor 3)
- GRPR (gastrin releasing peptide receptor)
- IL17RD (interleukin 17 receptor D)
- HEY2 (hes related family bHLH transcription factor with YRPW motif 2)
- EEIG2 (EEIG family member 2)
- FBLIM1 (filamin binding LIM protein 1)
- TRIB2 (tribbles pseudokinase 2)
- PAK1 (p21 (RAC1) activated kinase 1)
- ITGB1 (integrin subunit beta 1)
- CBR1 (carbonyl reductase 1)
- MCAM (melanoma cell adhesion molecule)
- PXN (paxillin)
- JADE1 (jade family PHD finger 1)
- ERBB3 (erb-b2 receptor tyrosine kinase 3)
- WFDC2 (WAP four-disulfide core domain 2)
- PGPEP1 (pyroglutamyl-peptidase I)
- VENTX (VENT homeobox)
- COL14A1 (collagen type XIV alpha 1 chain)
- ADD2 (adducin 2)
- FDXR (ferredoxin reductase)
- DPPA4 (developmental pluripotency associated 4)
- DLL3 (delta like canonical Notch ligand 3)
- RMND5B (required for meiotic nuclear division 5 homolog B)
- FAM171B (family with sequence similarity 171 member B)
- MKRN1 (makorin ring finger protein 1)
- CORO2A (coronin 2A)
- ITPKB (inositol-trisphosphate 3-kinase B)
- NIPA1 (NIPA magnesium transporter 1)
- APP (amyloid beta precursor protein)
- HSPA1B (heat shock protein family A (Hsp70) member 1B)
- FN1 (fibronectin 1)
- GOLGA4 (golgin A4)
- TMT1A (thiol methyltransferase 1A)
- PGM1 (phosphoglucomutase 1)
- GPCPD1 (glycerophosphocholine phosphodiesterase 1)
- TRIML2 (tripartite motif family like 2)
- BTG2 (BTG anti-proliferation factor 2)
- DYNC2I1 (dynein 2 intermediate chain 1)
- GAL (galanin and GMAP prepropeptide)
- NFE2L3 (NFE2 like bZIP transcription factor 3)
- ZNF770 (zinc finger protein 770)
- NANOGP8 (Nanog homeobox retrogene P8)
- GSTT2B (glutathione S-transferase theta 2B)
- TM7SF3 (transmembrane 7 superfamily member 3)
- P4HA2 (prolyl 4-hydroxylase subunit alpha 2)
- SULF1 (sulfatase 1)
- MAT2B (methionine adenosyltransferase 2 non-catalytic beta subunit)
- DPPA2 (developmental pluripotency associated 2)
- CARD11 (caspase recruitment domain family member 11)
- SFN (stratifin)
- ETV1 (ETS variant transcription factor 1)
- GAD2 (glutamate decarboxylase 2)
- ARF4 (ARF GTPase 4)
- EPHX1 (epoxide hydrolase 1)
- ODC1 (ornithine decarboxylase 1)
- ARRDC4 (arrestin domain containing 4)
- CSRP3 (cysteine and glycine rich protein 3)
- SLC30A1 (solute carrier family 30 member 1)
- SQSTM1 (sequestosome 1)
- PTEN (phosphatase and tensin homolog)
- CHST8 (carbohydrate sulfotransferase 8)
- HAS3 (hyaluronan synthase 3)
- RBM38 (RNA binding motif protein 38)
- ESYT2 (extended synaptotagmin 2)
- CDCA7L (cell division cycle associated 7 like)

Decreased expression (100):
C6orf141, ALCAM, TPM1, ATF4, FGFR1, CHGA, RAB17, HMGCR, PRICKLE1, C1orf21, CA11, GPRC5B, RCN2, FLT1, ABRACL, ASS1, ATP1A2, CYP26A1, RRP1B, ADM, SKIDA1, TEK, SMIM10L2A, PODXL, ATP2B4,
ID1, METAP2, VAT1L, DHFR, ZIC3, HMCN2, AJUBA, PKDCC, SOX3, SLFN13, GJA1, ANOS1, ERBB2, AHNAK, SESN3, GCNT1, SFRP1, AUTS2, DCLK1, OLFML3, TMEM64, APELA, TP53I11, OBSL1, MAD2L1,
RHBDL3, PLCL2, GDPD2, RGS5, GPC4, GPC3, DIAPH2, CITED2, CRABP2, FZD7, FZD2, SLC7A3, NAV2, GPR176, FAM3C, RARRES2, OTX2, LITAF, FGFR3, TTYH1, DEGS1, C1GALT1, TAF4B, SLC7A5, FRAS1,
CNTNAP2, PPP1R3B, GLUL, AMOTL2, ARHGAP23, CCNA2, COL5A2, IDO1, LARP7, CDH1, DCBLD2, PLEKHA4, LRCH4, AP1S2, CADM4, GAS6, CACHD1, ELL2, ARL4C, GSN, TRIM2, BLACAT1, DAZL, BCAT1, NFKB2
